Organism: Homo sapiens
Source: Harmonizome dataset CMAP Signatures of Differentially Expressed Genes for Small Molecules
Set type: small molecule perturbation
Association: gene-small molecule associations by differential expression of gene following small molecule perturbation
Measurement: gene expression by microarray

Increased expression (99):
ABCA7, ACADS, ACP3, AGFG2, ATN1, ATOSB, ATP10A, BIN1, BST1, C3, CACNA1D, CCRL2, CD3D, CD48, CD58, CLEC4E, COL5A1, CSTA, CYP4F11, DCAF4, DMBT1, EFNB3, ELSPBP1, ENOX1, ERO1B,
EXT1, FBXW10B, FLOT1, FUT3, FZR1, GATM, GLS, HCN4, HOXB2, HPCAL4, HPGD, HS3ST2, IFI27, IFI6, IFIT1, IFITM1, ISG15, ITIH5, ITM2C, ITPR1, KCNAB1, KDM8, KIF21B, KLK13, KLK7,
LMF2, MALL, MAP4, MC2R, MCPH1, MIER2, MMP25, MOBP, N4BP2L2-IT2, NF1, NIPSNAP3B, NKG7, NOP16, NR2E3, NTF3, PAX8, PCDH9, PIDD1, PLCB3, PLEKHO2, PRKDC, PTPRO, RHO, RPL35A, S100A7,
S100A8, SC5D, SCARF1, SCN11A, SECTM1, SH3BP2, SLC16A5, SLC24A2, SNHG14, SULT4A1, TGFBR1, TGM2, TMEM212, TNFRSF25, TNIK, UCHL1, USP22, VN1R1, XRCC6, ZIC3, ZNF3, ZNF423, ZNF516, ZNF76

Decreased expression (100):
DPY19L1P1 STRA6 H1-5 B3GALT4 H3C2 C1QTNF3 CLCN6 VCPIP1 ANKFY1 AKR1B1 CCDC186 LOC730101 ACTG2 OSGIN1 MAST3 LEFTY1 ZFP69B VASH2 SLC67A1-AS GAN LSM14B ZNF250 PTDSS2 CARF ZNF365
GADD45G LHX6 SCGB2A2 PDE8B ANXA2P3 NPFFR1 CNGB3 SLC17A5 DSCAM C19orf73 TSGA10 SP1 KCNMB3 MAB21L4 MAPKBP1 NECTIN3 SCML2 TAOK1 DEAF1 SRD5A3 RAB30 S100A4 H4C3 ABHD17B GLB1L
SOAT2 PCDHB8 CCDC71 LIN7A ZNF701 HP1BP3 DGKE ADPRM POMT2 RNF122 PTPN14 CDKN2D FBXO31 TBL1XR1 PELI1 DNAAF11 PDE12 ARSB NOL12 ANXA1 ADCY7 FBXO4 SNHG3 RHOBTB2 TNFSF9
FGD1 SERPINI1 INPP5J MUC3A ERCC6 DUSP2 CRLF1 KLRG1 PCDHB13 KIFC1 TRAIP LAMC3 PRICKLE3 PSG4 CRYBB2P1 GPR143 ADGRG2 RNF39 AOC2 GFPT2 OR7E47P C10orf95 COPZ2 QPCTL SHARPIN

Gene set: remoxipride-5443
